acute myocarditis DOID-3951 mouse GSE35182 sample 801
Mus musculus, Enrichr library Disease Perturbations from GEO

Study: GSE35182
Set type: genes differentially expressed in disease samples or models against controls
Resource: http://www.ncbi.nlm.nih.gov/geo/

Up-regulated or higher (572):
A530040E14Rik, A530064D06RIK, A630001G21Rik, AB124611, Abcb1b, Abcd2, Abcg1, Acaca, Acap1, Ccr9, Acly, Acod1, Acp5, Acsl5, Acsm3, Adam8, Adgre1, Adig, Adipoq, Adtrp, AF251705, AI504432, Aif1, Aldh1a2, Alox15,
Alox5ap, Ankrd2, Anxa8, Aoah, Apobec1, Apoc1, Apod, Apol9b, Arhgap15, Arhgap30, Arhgap4, Arhgap45, Arhgdib, Arrb2, Dok1, Arxes2, Asns, Atf3, Atp8b4, AW112010, B2m, BC023105, BC094916, BC147527, Bcl2a1a,
Bcl2a1c, Bcl2a1d, Bhlhe41, Bin2, Bkgd, Bpifa1, Bpifb1, Bst1, Bst2, Btk, C1qa, C1qb, C1qc, C1rb, C1s1, C2, C3, C3ar1, C4a, C5ar1, Ca13, Ca3, Ca5b, Camk4, Capg,
Casp1, Casp12, Casp4, Cbr2, Ccl12, Ccl2, Ccl3, Ccl5, Ccl7, Ccl8, Ccr1, Ccr2, Ccr5, Cd180, Cd2, Cd24a, Cd274, Cd300ld, Cd300ld5, Cd300lf, Cd37, Cd3d, Cd3g, Cd4, Cd44,
Cd48, Cd52, Cd53, Cd68, Cd72, Cd74, Cd84, Cd8a, Cd8b1, Cdo1, Cebpa, Cfb, Cfd, Cfp, Ch25h, Ciart, Cidea, Cidec, Cilp, Clca1, Clec12a, Clec4a1, Clec4a2, Clec4a3, Clec4b1,
Clec4d, Clec4e, Clec4n, Clec5a, Clec7a, Coro1a, Cotl1, Crlf1, Csf3r, Cthrc1, Ctla4, Ctsc, Ctse, Ctsh, Ctss, Ctsz, Cxcl10, Cxcl13, Cxcl16, Cxcl5, Cxcl9, Cxcr3, Cxcr6, Cybb, Cyp2a5,
Cyp2e1, Cyp2f2, Cyp4a12b, Cysltr1, Cytip, Cyth4, D17H6S56E-5, Dbp, Dck, Ddit3, Ddx60, Dhrs9, Dhx58, Dio2, Dntt, Dock10, Dock2, Dock8, Dpep2, Dpp4, Dtx3l, Efhd2, Lbp, Eif2ak2, Elovl6,
Emilin2, Evi2a, Fasn, Fcer1g, Fcgr1, Fcgr2b, Fcgr3, Fcgr4, Fermt3, Fgr, Fhl1, Flt3, Fn1, Fpr1, Fyb1, G6pdx, Gatm, Gbp11, Gbp2, Gbp2b, Gbp3, Gbp4, Gbp5, Gbp6, Gbp7,
Gbp8, Gbp9, Gimap3, Gimap7, Gla, Gm12185, Gm12250, Gm16498, Gm4841, Gm5150, Gpd1, Gpd2, Gpm6a, Gpr141, Gpr174, Gpr65, Grap2, Gsta1, Gsta3, Gsta5, Gys2, Gzma, Gzmb, H1f1, H1f5,
H2-Aa, H2-Ab1, H2-DMa, H2-DMb2, H2-Ea, H2-Eb1, H2-K1, H2-L, H2-Q5, H2-Q6, H2-Q7, H2-Q8, H2-T10, H2-T22, H2-T23, H2-T25, H2ac4, H3c10, H3c11, H3c14, H3c2, H3c3, H3c6, H3c8, H4c6,
Hamp, Hck, Hcls1, Herc6, Hmox1, Hp, Hpgds, Hpse, Icos, Id2, Ifi202b, Ifi209, Ifi27, Ifi27l2a, Ifi30, Ifi44, Ifi44l, Ifi47, Ifih1, Ifit1, Ifit2, Ifit3, Ifit3b, Ifitm1, Ifitm6,
Igh-VX24, Igha, Ighv3-6, Igk-V1, Igk-V28, Igkc, Igkj1, Igkv1-117, Igkv1-135, Igkv10-96, Igkv4-59, Igkv4-68, Igkv4-80, Igkv4-91, Igkv6-15, Igkv6-20, Igkv6-23, Igkv8-30, Igkv9-120, Iglc3, Igsf6, Iigp1b, Iigp1c, Ikbke, Ikzf1,
Ikzf3, Il10ra, Il17ra, Il18r1, Il18rap, Il21r, Il2rb, Il33, Il7r, Irf5, Irf7, Irf8, Irf9, Irgm1, Irgm2, Isg15, Itga4, Itgal, Itgam, Itgb2, Itk, Jaml, Jchain, Kcnab2, Kif21b,
Klhl6, Klra2, Klrb1f, Klrd1, Klrk1, Krt18, Lacc1, Lair1, Laptm5, Lat, Lck, Lcn2, Lcp2, Lgals12, Lgals3, Lgals3bp, Lgmn, Lilra6, Lilrb4a, Lilrb4b, LOC100038947, LOC433053, Lox, Lpxn, Lrrn4,
Lrrc25, Ltf, Ly6e, Ly75, Ly86, Ly9, Lyz1, Lyz2, Map4k1, Mctp2, Milr1, Mir181b-1, Mir22, Mir223, Mmp19, Mmp8, Mpeg1, Mpzl2, Ms4a1, Ms4a4b, Ms4a4c, Ms4a6b, Ms4a6c, Ms4a6d, Ms4a7,
Ms4a8a, Msr1, Mthfd2, Muc15, Mx1, Mx2, Myb, Myo1f, Myo1g, Myof, Naaa, Naip2, Naip5, Napsa, Ncf1, Ncf4, Nckap1l, Ncr1, Neurl3, Nfam1, Nkg7, Nlrc5, Nmrk2, Myc, Nrg4,
Nxpe5, Oas1a, Oas3, Oasl2, Orm1, Otulinl, P2ry10, P2ry10b, P2ry6, Pamr1, Parp14, Pck1, Pcx, Pde3b, Per3, Pfkfb3, Phf11a, Phf11d, Pik3ap1, Pik3cd, Pik3cg, Pip4k2a, Pira11, Pira2, Pirb,
Pla2g7, Plac8, Plbd1, Pld4, Plek, Plin1, Pltp, Rbp4, Postn, Prg4, Prkar2b, Prkcb, Prss16, Psat1, Psd4, Psmb10, Psmb8, Psmb9, Psme2b, Ptafr, Ptgs2, Ptpn22, Ptpn6, Ptprc, Ptprj,
Rab32, Rac2, Rag1, Rarres1, Rasgrp1, Rbm47, Reg3g, Retn, Rgs18, Rigi, Rnase6, Rnf19b, Rsad2, Rtp4, Runx1, Saa3, Samhd1, Sash3, Scd1, Scgb1a1, Scgb3a1, Scgb3a2, Scimp, Scpep1, Sec14l3,
Sell, Selp, Selplg, Sla, Septin1, Serpina3f, Serpina3h, Serpina3n, Serpinb9, Spp1, Sh2b2, Sh2d1b1, Sh3bp2, Shtn1, Siglec1, Siglece, Slamf6, Slamf7, Slamf9, Slc11a1, Slc15a3, Slc1a3, Slc1a5, Slc25a1, Slc27a2,
Slc7a11, Slc7a5, Lat2, Slfn1, Slfn10, Slfn2, Slfn4, Snx10, Soat1, Sp110, Sp140l1, Sp140l2, Spi1, Stap1, Stat1, Stat2, Stat4, Sting1, Sult1d1, Sycp3, Tagap, Tap1, Tap2, Tbxas1, Tcap,
Tcf7, Tespa1, Tgfb2, Tgfbi, Tgtp1, Themis, Themis2, Tifab, Timp1, Tkt, Tlr1, Tlr13, Tlr2, Tlr7, Tlr8, Tlr9, Tmem106a, Tmem119, Tmem176a, Tmem176b, Tmem45b, Tnc, Tnfrsf1b, Lcp1, Tpd52,
Trf, Trgv2, Trgv6, Trim30a, Trim30d, Tspan4, Tspo, Tyrobp, Ucp1, Ugt1a10, Unc93b1, Upk1b, Upk3b, Usp18, Usp53, Vaultrc5, Vav1, Wdfy4, Wfdc17, Xaf1, Xlr4c, Zbp1

Down-regulated or lower (28):
Trp53i11 Pah Ddit4 Hba-a1 Aqp1 Aqp6 Or8b46 Aplnr 4921509C19Rik Npas2 Lgi1 Fam81a Scgb1c1 Arhgef19 Pfkfb2 Ogdhl Ivd Cdkn1a Fam124b Kcnip2 LOC100038422 Igsf1 Aqp8 Mest Lrtm1
Tmem82 Bmal1 Tcim
